Set: Seq Compare Npm1 Knockdown GSE133555 1
Species: Mus musculus
Database: Enrichr library RNAseq Automatic GEO Signatures Mouse
Study: GSE133555
Set type: genes differentially expressed between conditions of a GEO RNA-seq study

Up-regulated or higher (250):
P2ry6, Csf2rb, Clec4a2, Ncf1, Mrpl42, Nme1, Clec7a, Rps4l, Spi1, Ak9, Arl6ip5, Parl, Tlr8, Apoo, Gas6, C5ar1, Tlr13, Mpc2, Tdrd1, Nop10, Vsig1, Cd72, Fcer1g, Coxfa4, Serpini1,
Cd300c2, Uqcr10, Tsen15, Rnf150, Csf1r, Dhfr, Tlr7, Plcl2, Rnaseh2b, Mrps6, Blvra, Mettl21c, Mef2c, Ecsit, Ctss, Ms4a6c, Cd300a, Ndufa9, Plek, Afp, Fcgr1, Gm28438, Plekhh2, Ncf2, Nmrk1,
Uchl3, GM20678, Snrpd1, Trappc2, Ccl9, Gkn1, Arhgap25, Lyz2, Cd93, Ccl6, Emilin2, Ndufaf6, Stag3, Mrpl20, Zfp40, Dpy30, Tdrkh, Apoe, C1qa, Pfdn4, Cd300ld, Pf4, 2610318N02Rik, Uchl5, Mpeg1,
Ndufa5, Ndufc1, Gkn2, Cks2, Mrto4, Naa20, Nfam1, Erg28, Cyren, Mnd1, Kcnu1, Clec4a1, Prkag2, Lilrb4b, Cenpp, Atp5me, Efr3b, Arl6, Gpnmb, Folr2, Cmtm8, Smim11, Mamdc2, Tipin, Ms4a6d,
Med6, Cenpw, Lsm5, Flrt2, Igsf6, Gas7, Tmem266, Rpa3, Rpp30, F13a1, Znhit3, Sfxn4, Dbi, Trem2, Ppih, Ppa1, Hvcn1, Apip, Lyrm9, Clec4d, Clec12a, Kcnj2, Mup-ps23, Mrpl1, Ss18l2,
Lpl, Pid1, Dhrs13, Trmt11, Stap1, Atg4a, Hk3, Nxpe5, Slc11a1, Nmral1, Igfbp5, Ms4a7, Gm3055, Bbs7, 4921524J17Rik, C1qb, Zfp300, Cisd1, Ppp6c, Prim1, Uqcc5, Erln, C1qc, Myo1f, Kbtbd8,
Atp6v0d2, Wfdc17, Lmo2, Mtrf1, Shmt1, Macir, Ptpro, Gusb, Hmgn3, Entpd1, H4c1, Ptafr, Sirpa, Dnph1, Cmc2, Gm10705, Plgrkt, Hck, Mmp12, Ppp1r9a, Mrpl13, Cenpk, Cep20, Pin4-ps, H1f1,
Depdc7, C3ar1, Stab1, Efcab7, Abca1, Tmem70, Rfc4, Rab30, Snx8, Lilrb4a, Pon2, Lage3, Cd5l, Itgam, Adgre1, Fcrl2, Erhrt-ps, Ndufs6, Sat2, Mrpl47, Uros, Mocs2, Prps1, Pycr2, Rpf2,
Nrros, Exosc2, Mrpl57, Ndufaf2, Rida, 1810024B03Rik, Smim26, Csrp2, Rfc3, Gtf2a2, Adgrv1, Itgb3bp, Vbp1, Slamf7, Mrps14, Itgax, Zfp938, Msr1, Nckap1l, Igf1, Emc4, Eloc, Tma7, Cybb, Abracl,
Ndufb6, Alox5ap, Prpf38a, Wdfy4, Pira2, Cd36, Nrp1, Fabp5, Pirb, Chchd1, Sort1, Nudt1, Terf1, Uqcrb, Ndufaf4, Apoa1, Cd84, Gm29666, Arl5c, Fmc1, Slc9a9, Tyrobp, Pld4, Cycs, Osgepl1

Down-regulated or lower (250):
1700012B09Rik, A130057D12Rik, Abcb11, Abcb1a, Abcc3, Acan, Ackr3, Adgrf5, Adss1, Agap2, Aldh1a3, Alpi, Angptl2, Ano1, Apbb2, Apobr, Aqp3, Atg9b, Atp2a3, Bcam, Bcl11b, Bmp2, Cant1, Card11, Ccl5,
Ccng2, Ccr7, Cd2, Cd247, Cd3d, Cd3e, Cd3g, Cd4, Cd5, Cd6, Cd69, Cd8b1, Cd96, Cdhr2, Cdkn2d, Chd5, Clcn2, Cldn4, Clstn1, Cmtm3, Cntfr, Col6a1, Coro1a, Creb3l3, Cst7,
Ctla4, Ctse, Cyfip2, Dbn1, Dhrs9, Dll1, Dnah8, Dnaja4, Dok7, Dpy19l1, Dtx1, Dusp2, Dusp4, Ecm1, Lbp, Emp2, Endod1, Entpd8, Nbl1, Ephb3, Ephx2, Epn3, Erbb3, Espn, Eya2,
Fam167a, Fcna, Flt4, Fmnl1, Fos, Fosb, Foxo1, Fxyd3, Rgs16, Gimap3, Gimap4, Gimap6, Gjb1, Gm10243, Gm12895, Gm12896, Gm13394, Gm13841, Gm14681, Gm15459, Gm15772, Gm1979, Gm8210, Gpr132, Gpr15lg,
Gpr183, Gzma, Gzmb, H2-K1, H2-Q2, H2-Q4, H2-Q5, H2-Q6, H2-Q7, Havcr2, Heg1, Hgfac, Hr, Icos, Ighm, Igkc, Ikzf1, Il24, Il27ra, Il2rb, Impdh1, Irf4, Itgal, Itgb4, Itgb7,
Itk, Itpripl2, Ivl, Jak2, Kcnh2, Kif21b, Klf10, Klf2, Klf4, Klhl6, Klk6, Krt20, Lamb3, Lat, Lbh, Lck, Lfng, Lgr6, Lratd1, Lsm14b, Lsp1, Ltb, Ltbp3, Ltbp4, Mab21l4,
Man1a, Nfe2l3, Nid1, Nkg7, Nlrc5, Noxa1, Npm1, Nptx1, Nr4a3, Oasl1, Or2y7, Pabpc1, Padi1, Padi4, Pakap, Paqr5, Parp16, Parp8, Pcdh7, Pcdhgb6, Pde2a, Pdgfa, Pear1, Pglyrp1, Pitpnc1,
Plekhg6, Plet1, Plin4, Plpp3, Plxna4, Porcn, Prkg1, Prl7d1, Psmb8, Psmb9, Ptpn22, Ptprcap, Ptprz1, Pyroxd2, Rac2, Rasal3, Rem2, Rgs5, Rhob, Rnf152, RP23-402O17.1, Rpl23a-ps3, Rpl3-ps1, Rpl35a-ps2, Rpl35a-ps3,
Rpl35a-ps4, Rpl35a-ps6, Rufy4, Runx3, S100a14, Samtor, Satb1, Scg2, Selp, Sema4b, Sema6d, Sema7a, Septin1, Serpine1, Sgip1, Sh2d2a, Shf, Sidt1, Sigirr, Slamf6, Slc25a34, Slc44a1, Smim24, Sowahb, Sp110,
Spty2d1, Srgn, Stac, Syt17, Tagap, Tap1, Tap2, Tbc1d10c, Tcf23, Tecpr1, Tent5c, Thy1, Tmem117, Tmprss11b, Tnfaip2, Tnfaip3, Tnip3, Tns4, Trbc1, Trbc2, Trim29, Zap70, Zbp1, Zfp36l2, Zfp781b
